# A549 SRT1720 HCL 100NM 24H

Organism: Homo sapiens
Source: Enrichr library Sciplex Drug Perturbation Signatures 2025
Set type: genes differentially expressed after treatment with a drug or compound
Resource: https://jaspar.elixir.no/

Up-regulated or higher (500):
RNASE12, GPC6, SEC24B, MARCKS, CMIP, CSE1L, GCLC, FBXL5, CCDC138, ZC3H7B, CAMTA1, DSTN, TRIP11, TCP1, CASK, BMPR2, LAMP1, COBL, SON, SRMS, CAPN2, USP9X, CORO1B, NPRL3, DDB1,
NRBP1, HSP90AA1, UBE2G1, RESF1, LCOR, UGDH, AFF1, ESYT1, CSNK1A1, ACLY, LRRC40, PRKCA, HELZ, WDPCP, RHOC, VCP, ATF7IP2, BUB1, MAP7, FAR1, RAPGEF2, PUM2, MRFAP1, PCNA, AFAP1,
MAML2, NCAPD3, RRAD, NUP153, TASOR2, FANCL, SSH2, GAPDH, ZC3HAV1, KRT19, PRKDC, SMC4, S100A6, MAFK, POLK, KANSL3, ARL4C, STK40, TIMP1, PDS5B, GNPDA1, GDI2, GDE1, PKM, FAM13A,
NIBAN2, NF2, IGSF11, CS, MUSK, ARHGDIA, AKAP10, LRIF1, SMG5, PFN1, CAPZB, RBM25, S100PBP, TUBB, ASAP1, LRRFIP2, HSPH1, ACAD10, KIAA1671, TANGO6, PLOD3, NRIP1, AKR1C3, SET, PES1,
NHS, MSH2, ABHD12, TMED3, TMSB10, SERPINE1, KIF2A, RABGAP1L, LMNA, FAT1, LLGL2, MAP3K13, PDE4B, TOP6BL, ATL3, CGGBP1, PDE6D, CEP128, PRMT3, ERC2, TRPC4AP, UBAP2L, ADAM17, ZWILCH, TEAD1,
FBXO9, TLN1, NCOA3, NUCKS1, PLCB4, DYNC1LI1, RASAL2, PSMD2, EIF4G2, TCF7L2, RXYLT1, DNAJC7, PIP5K1A, FIGN, REST, COL5A2, SMIM44, CUL2, CATSPERB, PRMT1, NUP88, EREG, VPS72, ADGRG6, B9D1,
NQO1, PSMB7, ERC1, NEIL3, SKP1, AKR1C2, HIBCH, CALR, AKR1C1, CHN1, INTS6, HMOX1, EIF3L, ARHGEF2, UBTF, PCLAF, YTHDF2, AHNAK2, ZRANB3, ALDH1A1, EFTUD2, USP32, TBC1D16, TRUB1, LDHB,
TGFB1, CPSF7, FTL, CCNJL, IGFBP4, GPATCH1, HNRNPUL1, PRAG1, MED27, ESF1, CYBRD1, VPS29, EMC1, MLLT10, PSMD1, ZDHHC5, RAD21, DCTN1, MAP4, UQCR11, LDLR, GPHRA, ZDHHC24, SCAF11, NDUFAF7,
PAWR, POTEF, HNRNPU, ARID4B, AHCYL2, DOCK1, RC3H1, NAP1L1, S100A10, ARPC3, DYNC1LI2, ZDHHC3, KIF4A, MAP2K4, CEP112, KIF16B, ZMIZ1, ACAP2, STRBP, CSPP1, HECW1, NT5C3A, KIF20B, TCF12, EXT1,
ASXL2, CADM1, KARS1, CYP4F3, DENND1B, IPO9, XPO1, TLR1, RAB10, ACTN1, PPP3CA, KPNA2, RHOBTB1, RPS20, ADAM9, CDKAL1, IGF2BP3, MCM3, PEBP1, TLE1, TMEM161B, PSMD11, MCM8, SPTBN1, DDX3X,
EXOC4, NSD1, RPS15, UCHL1, DICER1, RHOA, TUT7, CACUL1, GRIN2B, TMSB4X, RGS20, ATRX, DKC1, XRN2, RPL7, IGF2BP1, CEP55, CLASP1, CCDC14, SUPT16H, PCYOX1, CHD4, LPCAT3, DTNB, CYP4F11,
SEMA3C, CEP89, STT3B, NR3C1, SLC39A11, PRRC2C, DCAF6, TMPO, ANAPC11, USP47, PDE1C, ANXA1, KANSL1, CDK6, HNRNPA2B1, KRT18, BICD1, PSMD3, AK1, SEPTIN9, PAFAH1B2, SOCS6, ANXA2, P3H4, MAP3K21,
PDIA5, VPS13B, UBE2D3, SUCO, DCAF7, TSPAN15, CAP1, LRIG3, MYBBP1A, STRN3, FAM168A, SLCO3A1, NEBL, SEC61A1, PELP1, NCOA7, MAPKAP1, EEF2, SP3, ACTN4, ANLN, ENO1, HSP90AB1, RABL6, TKT,
GRB2, LOC112694756, RPS7, KDELR1, CEP70, TBCD, GLIS3, CENPK, RBM15, TMTC3, OSBPL8, CAMK2N1, SOCS4, KRT8, AREG, POLR1A, CARMIL1, SHTN1, SLC25A1, H3-3B, ATP10A, CCT3, KIAA0753, SKAP2, HNRNPAB,
ERCC8, HIPK2, NT5DC1, NF1, AKR1B1, TPI1, HSF1, DIAPH1, TMEM184C, SLC39A9, UBL4A, ACACA, CD44, SHMT1, BSG, KIF18B, INVS, PRKAR2A, CCND1, PDSS2, GJD3, PON2, EMSY, SPC25, PRNP,
YWHAB, ILF3, ATL2, TUBD1, LASP1, MYG1, ALDH3A2, PHC3, SRBD1, FBN2, CDK13, BAZ2B, EZR, SLC4A2, UBE2Z, MPRIP, SLX4IP, CUL4B, AKR1B10, PRDX1, ARMC8, H2AC6, GTPBP4, VIM, ATP1B1,
EMP3, AGO2, RAD54L2, DNM1L, FANCC, MAP4K3, RPS23, UBE3D, THRB, DNAJB14, MAVS, MKI67, PPP1R12B, SRC, PHGDH, RCC2, ASPH, TFDP2, WNK1, CKAP5, RPAP2, MRTFB, ALDH3A1, GNAS, PRR11,
ABHD2, NOVA1, RPL3, DIAPH3, TMEM214, FBH1, TGFBR3, FGD4, DLG5, ATM, CDC42BPB, CENPF, ACTG1, B4GALT5, IGF1R, AP2M1, KPNB1, U2SURP, RFX3, ANKRD11, LIN9, MIGA1, UBR3, ELMOD3, FGFR1,
RNF38, TGIF1, BICRAL, ATG5, GALNT14, ATG7, IDE, PIK3C2A, ECT2, IDH3B, PFKP, MAP7D3, ZNF680, TSC22D2, MYH9, HACD1, CERS2, RABL3, RPS6KA3, NFE2L2, LARP4B, UPF2, SLC7A11, MYL6, FLNB,
MRTFA, PDLIM5, KRT4, GIPC1, NCAPD2, IQGAP1, CELF1, CYB5B, SDHC, NRCAM, PCDH9, MECP2, EIF4B, CD81, NCAPG2, ZFC3H1, ATXN2, MYLK, EPB41L4A, NCKAP1, S100A4, ANKRD36C, WDR11, CLASP2, XRCC5

Down-regulated or lower (500):
PDIA3, NIPBL, SGMS1, STAG2, RPS6, ARHGEF28, CHORDC1, SLC38A10, BNIP2, WDR41, KIF13B, ANK3, AKAP13, SEC23A, EXOC6, SIK3, MTCH2, NEK7, LAMP2, GNB1, SETD2, LINGO2, DHDDS, AP3B1, GPX2,
PTPN4, ZNF655, NFX1, PTBP3, SLMAP, DENND1A, ZDHHC20, LUC7L3, WAC, NFATC3, DHX57, THSD7A, LGALS3BP, GOLGA2, CCNYL1, COL4A5, STX1A, ITGA2, RHPN2, MIA3, BRD4, PALS1, PPTC7, PLCB1, GPR39,
REV3L, MAP3K20, BNIP3L, CSNK2A2, RAPH1, ARID2, CNTN1, RAP1B, FNDC3A, URI1, INO80, KIAA0232, CTNNA1, LANCL1, EFNA5, TBK1, CREBBP, DENND4A, MAGT1, TGM2, ZXDC, JADE1, PPP3CC, APPL2, MAPK6,
TM4SF1, CD63, FNBP4, RPS9, ARHGAP35, AKAP1, NUP37, CLTC, RPRD2, HEATR5A, ZBTB7A, CLDN2, SEPTIN6, APP, CHPT1, PARD3B, RERE, MBTD1, RPL37, KCMF1, CSGALNACT1, DAZAP2, TRPC1, TP53, RNF149,
PTPRJ, MEGF9, AATF, DLGAP3, NPEPPS, C2CD3, PAN3, MKLN1, TBC1D8, USP3, ARPC2, PDGFD, HDLBP, NOP58, ANP32B, ROBO1, SAE1, SLC30A5, RAP1GAP2, RBM6, SHANK2, CTCF, UBA2, ELF2, NDUFAF6,
WWOX, SLC10A7, LGR4, RNF114, TSC22D1, SHLD1, LRMDA, ARIH1, KCNJ14, LSM14A, SLTM, RPS28, FZR1, ABHD3, TM9SF2, SLC2A13, CMTM8, DNAJC11, MYO18A, SOS2, ZNF704, ACIN1, NFATC2IP, UBXN4, PDE4D,
KPNA6, CREB3L2, VEZT, TM4SF4, KDM3B, PDS5A, BDP1, AVPI1, RORA, COA1, GPATCH8, SNX27, RBFOX3, POFUT3, RACK1, GPHN, AQR, SLC25A12, NEK9, ANXA4, GOLIM4, WDR33, USP14, ZNF618, ADIPOR2,
TRIO, PGRMC2, SLC45A4, BCL2L1, GNAQ, SNRPB2, ETFB, RPS11, TLN2, STAU2, ADCY8, PLPP1, SLC22A23, MCPH1, SNW1, NAA25, CNTNAP3B, CLASRP, TM4SF20, BRIP1, LMAN2, MLPH, CACNA1D, PAPPA, RBM39,
CD55, ANKRD27, IRS2, ZZZ3, LTBP1, AGTPBP1, CP, VPS13A, LTBR, HIP1, CLPTM1, HECTD4, ARRB1, TFPI, UIMC1, CLU, PHF21A, RPLP2, TTLL6, RPL27A, COL4A4, CACNA2D1, CHD1, HP1BP3, MYO9A,
STX8, LMO7, SENP6, FAF2, GTF2IRD1, CYFIP1, RNF145, TLK2, RPL28, MYO6, FADS2, STYXL1, KDM2A, SLC23A1, STK39, FUBP3, VPS35, DIP2B, TTC7A, USP53, ATP5MC1, LARGE1, GLG1, TATDN1, PIP4K2A,
MTUS1, CUX1, TNRC18, RBM47, RPL32, CCDC186, TPM4, SPATS2, ERO1A, EML4, LPGAT1, ASXL1, RPL23, PDE10A, UVRAG, CYRIB, JUP, ANKH, CCDC91, ICE1, BMPR1B, CALCOCO2, RPS17, CA12, ABCC4,
AFF4, RAB11FIP3, ELL2, EPHX1, NR2C1, ZFHX3, SCN9A, PRKCSH, LBR, GGNBP2, UBXN2A, EGLN1, VWA8, SNRPB, AOPEP, CEP85L, CPT1A, TJP1, RPL23A, JDP2, TSPAN14, SLC25A37, CAPZA2, FDPS, ITGA3,
NECTIN2, PICALM, ALDH3B1, TM9SF3, PLCH1, ZNF398, ARSD, PARD3, NR1D2, PROS1, REXO2, ACSL3, ST3GAL2, NRG1, SLC6A6, ZCCHC7, PRTG, PTPRM, UBE3C, PLEKHH2, NRP1, AKAP9, CPSF6, EPS8, CPLANE1,
ST3GAL5, CBR4, RIC8B, USP25, DIP2C, SINHCAF, TTC19, MUC5B, PSD3, VSIG10, FOSL1, R3HDM1, BICDL1, GTF3C3, GABPB2, NR4A1, CYBA, CLIP1, ST3GAL1, TMEM41B, CNTNAP3, RPS5, TRMT2B, FAM222B, NLN,
ASH1L, TAF3, ANKRD13C, RBBP8, KIF11, FBXL20, TCP11L1, TTC28, NPLOC4, SMAD3, FARP2, NFIA, MYO1D, ARL15, PTP4A1, RPS19, NEO1, PPFIA1, TRPM7, TMOD3, TOMM70, HNRNPC, FAM135A, CHKA, DLGAP4,
CDK19, SLC17A5, EMP2, THSD4, FN1, FCGBP, SETD5, DENND5B, ABCC1, NFAT5, ULK2, SLC35F3, IMMP2L, DSCAML1, SRGAP1, EVL, SMAD2, ZNF791, LPP, FRMD3, FAM107B, ARMH3, PARP4, CALD1, BCL9L,
RPS18, PSEN1, KLHL5, FOXP1, FBXO17, RPS2, LRP6, PIK3CB, SBNO1, KRT81, MSL2, MRPL13, TASP1, DPM1, KCTD13, PTGR1, CLSTN1, CNKSR3, BABAM2, JMJD1C, PIR, SNX1, ABCC3, RB1CC1, TXNRD1,
TNRC6B, LMCD1, PLCD3, MORF4L2, ERMP1, ATP2B1, MIA2, TNKS2, SFTPA2, MACF1, MAP3K2, RAB2A, HKDC1, EDN1, EVA1C, PIKFYVE, PDK4, MUC5AC, HOOK3, MDM2, SSR4, ANKRD30A, GOLPH3, SERINC1, SIPA1L3,
DNAJC1, ZBTB35, EDARADD, MPZL1, PMEPA1, NFKB1, NINL, ERCC3, SQSTM1, IPO11, TMTC2, ZNF566, BTRC, SLC12A2, RALGAPA2, PHYKPL, SLC7A5, RPL35, SMIM14, CRADD, FMN1, COP1, ARHGEF3, MAGI2, SRRM1,
FILIP1, MYRF, KYNU, GPRC5A, TMEM131, STAT5B, MACROD2, SEC16A, PRSS23, SPICE1, EIF3K, SPPL3, ARHGAP26, ASTN2, MED13L, GMDS, ERBIN, PDE8A, UBE2E1, PAQR5, KANK1, HEXA, AUTS2, ABR, GPCPD1
